SARS-CoV MA15_Day7-PFU-10^5_None_GSE33266
Homo sapiens, Harmonizome dataset GEO Signatures of Differentially Expressed Genes for Viral Infections

Study: GSE33266
Link: http://www.ncbi.nlm.nih.gov/geo/query/acc.cgi?acc=GSE33266
Set type: virus perturbation
Association: gene-virus associations by differential expression of gene following viral infection
Measurement: gene expression by microarray

Increased expression (300):
SERPINB13, ORC4, TIMP2, NDUFAF7, BCL7C, NIBAN3, ZNF181, FBXO22, ASNS, GJB3, CARMIL1, YIPF6, CHST14, GALNT6, CDC42EP5, TMCC3, AGMO, SLC2A4, MXRA5, SIN3B, OR9G4, KBTBD7, SERPINH1, DIAPH3, ZNF821,
CLEC12B, LOC440934, LPCAT1, RNF150, CENPW, SRD5A3-AS1, DIO1, RYR3, PAX4, ARL8B, FSTL1, PDCD2, MGC27345, ZNF835, FAM171A1, S100G, RHOJ, KIF2B, SFT2D2, PLEKHN1, WFDC2, LASP1, SAMD15, BTBD3, LOC400099,
RET, GALT, LY6G5C, VPS37B, PCSK9, AP4B1, DTNB, SORL1, ENPP7, SF3B1, SCRT1, C1orf167, LOC100506100, ABCC2, TEP1, RGS6, NPDC1, ZNF431, CCDC166, CLTCL1, PRSS45P, LOC100128398, EDARADD, SEPTIN1, ADISSP,
ADAM32, PIN1P1, SPRR2G, LYPD3, YARS2, ARMC3, S100A12, SHARPIN, BORA, PLA2G12A, GP1BB, CNDP2, CCDC144BP, UBE2U, RAB8A, CPNE5, ACTR6, ARHGAP29, OXLD1, LIN7A, EPO, SPAG8, ZBTB9, ID1, BARX2,
GLP1R, DTX4, PWP1, SUPT7L, LOC100506125, PLEKHB2, GNL1, TRAF3, VWA5A, GEMIN6, ZNF37A, LOC284561, AKAP9, PPM1M, CLSPN, P4HA2, RBM17, GFER, ZNF641, FHOD1, RBM22, MAP2K2, PBX1, DCLRE1A, TOX3,
FEN1, CCDC51, REXO2, FBRS, SSR4P1, TACC1, ACCSL, TAS2R60, SLFN11, CD99P1, PXMP2, SNRPE, WSCD2, H2BC11, ZNF543, ZNF562, SNX29P2, TMC1, LGALS3, CPS1, SAR1A, TPRN, MUC5AC, SLC25A10, GJC3,
QRSL1, NOCT, GTSF1, TLCD1, ZG16, CYSLTR2, CYP27A1, NFASC, SLFN13, ZBTB8B, CHRNA9, CDCA4, PTPN1, LRIG1, HDIP1, JPT1, MFGE8, PPP1R17, KLK14, PSME3IP1, PRDM11, HLA-B, FLII, ACTR1B, ARID4B,
TMED5, SIK2, PRELP, IQUB, LRRC17, TSN, CDK11B, TAFA2, IPMK, SERPINA7, C4A, NHERF2, HESX1, TFDP1, ALPP, MRGPRF, ILDR1, CNBP, TAF13, MAPK7, CSTA, RILPL2, INSM1, RP9, PTCD1,
ART3, SAMD10, PCDHB15, ARSG, ZNF436-AS1, IRAG2, ARHGAP28, SLC4A7, BTBD1, PHB2, LRRC8A, SLC49A4, CHRNA10, ECH1, H4C5, PLOD2, STK38L, CCNB2, PSMC4, EDN1, TCHH, PDZD11, KPNA6, GSG1L, NCOA7,
PLA2G4B, HTT, FNBP4, IRF2, SPP2, CCRL2, SEPTIN8, VAMP1, HBA1, DNA2, SPRR2A, CLK3, ZBTB8A, NCF2, METAP1D, UBXN8, RBBP9, RAP1GAP, PEG3, UBAP2, MYO1D, BIK, PVT1, ZFAND2A, NDUFB1,
TMEM45B, LFNG, ZSCAN1, EGFL6, GAST, SPINK1, MGAT5B, TTC21B, MECP2, RIN3, RAMP1, FLT3, TRIB3, ZNF282, SUV39H1, IL24, ARHGEF17, SEPTIN4, THUMPD1, NFATC2IP, GSTM5, SNAPC2, CYB5A, STXBP4, COL20A1,
SYNCRIP, RBM33, FDXR, AQP2, CNOT10, AVIL, BCL6B, CYTH4, PDGFRB, BTBD10, CTNNBL1, RAB9A, BUD23, ZBED1, S100A10, SCN8A, LRIG2, TXNL1, KLHL22, REPIN1, MYCBPAP, HTR2A, PAK2, ZMYND15, PAX1

Decreased expression (300):
KIAA1549L, UAP1, RHEBL1, DDX47, SLITRK2, DENND3, JPH4, AMZ2, CDC42EP4, TBX18, MGAT5, MAST4, FH, NLK, GRP, PECAM1, GRM1, KCTD13, LYPD6B, NUDT3, TNRC6A, PRB4, DET1, TRANK1, IL27RA,
IRAK1BP1, CCL24, ITIH4, CTBP1, MEP1B, FOXJ3, PLPP1, MAN2B1, ACE, MBD2, SERPINF1, SLC35A3, PLA2R1, LETMD1, MFHAS1, ANKRD40, FOXB1, MN1, DDX59, NISCH, HES6, PDE4C, XPO6, CACNA1E, PIWIL1,
ACVR2A, GLT8D2, DRD2, COL6A1, AHCYL2, SEPTIN7, LYPD6, UBE2L3, DNM1P35, PHOX2A, ANKRD30A, ATP2C1, A1CF, SMG6, IGFBP1, LCE4A, SEC22B, ETF1, AFF3, SACK1F, RAB11FIP3, CHRNA5, PANX2, GSN, KRTAP11-1,
DNAI4, PRKACA, SUMF2, SATB1, TP53INP1, CUL9, HRK, CUL4B, TFAP2D, SCRN2, CCDC43, NAP1L3, DHTKD1, WNT1, PHF20, KLF10, SELENON, SESTD1, EVI2A, DSG2, BDNF, TOE1, MRPS16, LIAT1, ANTKMT,
GRIN2B, MAML2, AFAP1-AS1, H2AZ2, GNA15, IRGC, TMTC2, ERBB2, DPY19L1, PTER, GSTO1, NUDT6, SLC4A1AP, STXBP1, ARPC2, ALAS2, OTUD4, NDST3, SEC23A, MORC1, BOLL, RHOXF2B, FNIP1, GHDC, RBL2,
KRT33A, SYT6, RALA, KCNMB4, RUSF1, ZXDC, ZNF180, KAT2B, PRKCA, SNORD22, PTHLH, PITX3, GNAO1-AS1, IPO11, LUZP2, GPR63, UBXN7, PPP1R1A, SRI, CENPP, SLC22A4, HLA-DQB2, ATG12, MB21D2, GCK,
COPS3, SEPTIN3, PCSK2, ZUP1, BABAM2, HCFC1R1, EGLN1, ABCC6, EDA2R, SGSM3, IRF6, PTOV1, C1QTNF9B, SEC22A, CTSC, EEF2, ARHGEF9, TUBA1B, RIBC2, ACTL6B, PSMC3IP, CMTM5, ADSS2, KDM2B, IFFO1,
PAX6, ASTN2, MOCS3, CRIP2, VCF1, MICAL3, HGF, ISY1, MYH10, C1orf116, CDC34, CNTNAP4, SPIN1, DLAT, PITPNB, RAB8B, SLC9A2, NSMCE1, DIS3L, OLFML2A, CLIC6, CFLAR, SCO2, EEF1A2, NEK11,
DACT2, MND1, GPHN, RBBP6, HBA2, ACOT12, ATXN10, LAMC2, GOLGA1, DCUN1D3, PSMA4, SH2D5, KRT6B, MDGA2, TINAGL1, ANPEP, H2BC5, ELL2, FNDC3A, IST1, P2RY1, DRD4, PPIB, CXCR5, LOC643201,
MYO18B, SLC5A1, EPHA2, TEX2, FAIM, EMC6, EFNB2, FPR3, VAMP3, TACR2, BZW1, COX7C, SPRED2, NSRP1, ITGB6, MAPK9, NCAPH2, TLR3, PAXX, NGB, KIAA1755, ATXN7L1, DIXDC1, ZMYND19, TRPC6,
CRLS1, FMC1, CDX1, GPR155, NLRP6, ZKSCAN3, ADRB2, GCM2, IL1RAP, RALB, MTARC2, IFT70B, GINS2, SACK1H, TNFSF15, TRAF1, CNGA3, NOSTRIN, TNNT2, ROBO4, OSTF1, MPHOSPH9, IL5, SMG5, GLMP,
OXCT2, APOBEC2, NFYC, TBL2, DHX40, DIMT1, FAM43B, LOC285628, HEXD, VPS26A, SH2D3A, SUGT1, HSPB3, HSPBP1, ATL1, ARCN1, RPLP2, THBD, MAN1A2, AIDA, IGHM, IFNA4, PURG, ULBP2, DENND6B
